Gene list: CPC005 A549 6H-triprolidine hydrochloride-10.0
Species: Homo sapiens
Database: Enrichr library LINCS L1000 Chem Pert
Set type: genes differentially expressed after treatment with a drug or compound
Resource: https://clue.io/

Up-regulated or higher (57):
RASGRF1 IDH3B ERBB3 PPP2R5A EHBP1 BTF3P11 TIPARP TRIM13 CCDC59 H4C4 ATP8A1 ADRA2A ARID5B EDA NPHP4 KLK3 DYNLT1 BCAP29 ERG28 ARPC2 OR10J1 YJU2 AKAP1 APOBEC3A SLC5A6
CGREF1 LGI1 ETF1 PRCP DNAJC6 TJP1 PTMA HNF1A ADRA2B KDM4C ADH5 DENR ARFIP1 CD6 EGOT COQ8A LAP3 PLS1 CYTH1 BTBD2 NOX1 CCDC144A CAPZA2 NPHP1 C11orf71
CCHCR1 AXIN1 PSMF1 CDC14A GLP2R BATF NPAS2

Down-regulated or lower (72):
SASH3, TSNAXIP1, NPY4R, ELOVL5, IGF1R, ZNF629, PPP1R17, PROS1, TCF20, IPO9, GPD2, HCK, ZNF512B, GJA5, ANGPT2, HFE, ZNF107, NOS3, PRR5, DDX28, DBH, XBP1, SUSD4, GRM4, ARID4B,
GATA3, CDKN2D, CDHR1, MYCBP2, ASMT, DOP1A, KLHL22, ISYNA1, APOBEC3G, CLEC1B, ITGB2, TGFB2, ERLIN1, BHLHE40, SYDE1, OSGIN1, AAK1, CARMIL1, ATN1, APEX1, ARHGEF6, KCNJ12, SH3BP5, NR3C1, CYP3A43,
AGPAT4, GYS1, ANO2, DNTTIP2, ARHGAP35, ADD3, NR3C2, ALDH9A1, PRPF18, FBXO11, GGCX, SKIC2, CYP4F11, CLEC2B, SULT1E1, FAM149B1, ALDOA, ARHGEF17, PGGT1B, TGM4, GYG2, AGPAT3
